Menatetrenone
Homo sapiens, Enrichr library LINCS L1000 Chem Pert Consensus Sigs

Set type: genes differentially expressed after treatment with a drug or compound
Resource: https://maayanlab.cloud/sigcom-lincs/#/Download

Up-regulated or higher (249):
ASCC2, GLOD4, STOML2, RELB, PLAAT3, IGFBP5, CLDN3, FN1, MINDY1, COL6A2, TIMP1, TBC1D9B, G0S2, BDH2, TSPYL5, TCTA, ACTG2, OXA1L, NUDT4, PHACTR2, CDA, ZBTB11, CRISP3, HP, EPHX1,
HSPA1A, FLNC, C2CD2, COL18A1, SAMD4A, DCTN3, TNFRSF21, CYB5A, AGT, APOBEC3G, ASPSCR1, MYBL2, APOH, HOXB7, COL6A1, GCH1, CDC34, MGLL, IGF1, SHB, PAMR1, FCGBP, GSTT1, SEMA5A, EXPH5,
COL3A1, TFPI2, LAPTM4B, CXCL2, CYBA, LGMN, ZBTB5, UCHL1, PLAAT4, FOSB, LTF, CENPX, AKR1C3, HOMER3, PDLIM1, IL1R1, AQP1, CP, ADGRF5, SPINK1, DNAJA3, QPCT, PLK2, MAFB, GLDC,
IKZF1, ATP8A1, GPX2, PCP4, RHOB, VWA1, RBM38, EMID1, FNBP1, HERPUD1, ZFP36L1, LUM, TCEA2, MTF2, STEAP3, MYCL, ENTPD1, IARS2, ALDH3A1, APIP, RPS5, CLU, PLXNC1, HLA-DRA, EXOSC5,
LYPD1, IFITM1, RIOX2, OLFM4, PSMD4, CEMIP2, PSMF1, CTSH, UPK1B, ACSL1, PRKD3, POSTN, CEMIP, MRPL12, MALT1, TP63, LY75, MCAM, HLA-DPA1, GNPTAB, PIP, PWP2, SELENOP, ARHGDIB, UBAP2,
PDLIM2, SORT1, ID2, XCL1, AURKAIP1, TGFBR3, POLR2L, SNAP25, PLK1, PTTG1IP, ENPP4, LAGE3, FAAP100, CD99, NFATC3, TMEM147, PSCA, NMB, XPO7, BCL3, SELENBP1, AKR7A2, PELI1, ISCU, LPP,
BMP4, AHR, TRAF3, LAMA4, RRS1, DGLUCY, CD93, MGST2, NPLOC4, IGFBP4, ZBTB38, CLTA, ZEB1, HLA-DQA1, IPO13, RAB29, UGT2B17, CEACAM1, HLA-DRB1, MYBL1, HLA-DPB1, ABCD3, COL6A3, BCAM, PLPP2,
MAN1C1, LRRC41, DES, IER5, NR4A2, TXNL4A, MICAL2, FAM50A, SCG5, COL1A2, GPR137B, PVALB, CHI3L1, KDM5D, PLVAP, RIN3, CFI, MAGEA4, B2M, KAT2B, ID1, RFTN1, ST3GAL5, TNFRSF1B, TMED5,
RUNX3, PLIN2, BPGM, NDUFB6, CYP4B1, EIF1AY, DHRS2, ZFPM2, MFHAS1, ATF5, RNF167, SLC46A3, PLXND1, CD40, MPZL2, RBPMS, PCNA, VCAM1, PHLDA1, TMT1A, PLEKHM1, RAB15, MECOM, ENPEP, COL1A1,
PPFIBP2, PSMB9, RUFY3, BMP2, CST1, FABP1, XBP1, SNX5, SFTPB, CCL4, CRIP1, TGFB1, IRAK1, PGAM1, CASP3, RPS4Y1, PRPF4, HOPX, CPNE3, CRABP2, TESK1, SUPV3L1, SYNGR2, GFOD1

Down-regulated or lower (248):
ANPEP, IRS2, TPSAB1, CRK, MMP1, MEIS2, PDGFRL, CERS6, S100A6, ZNF395, TSPAN8, PCLO, TLK2, SPTBN1, EMP2, LGALS4, ST6GALNAC5, SMURF1, MS4A3, TOR1A, ALDH1A1, COL2A1, NPY1R, ORAI3, JPT2,
COL14A1, IDO1, E2F2, PSMC3IP, KRT6A, COL11A1, SYT1, FABP5, PDZD2, OSBPL8, FOS, COMP, MTMR11, CCN2, TFEC, EPCAM, SOCS2, CLDND1, DPY19L1, SFRP4, CDC25B, MSMO1, ZNF277, AGR2, TRIB2,
IGF1R, SOX9, TPSB2, RAG1, DIO2, ITGAV, PTPN13, GBE1, NFIL3, SHOX2, CDH3, HMGCR, AGPS, LOXL1, EFNB2, P4HA1, FOXO1, FCER1A, OGN, MTCL1, BEX1, ARHGEF4, SLC1A1, NDRG1, GPR88,
TEX10, IPCEF1, SLC27A3, BNIP3, SERPINB1, CITED1, LSM5, UBE2J1, IDI1, ITPR1, KRT8, MYB, SLC35F2, GREB1, COG7, CALD1, CAPG, TMEM131L, TIAM1, CD1E, MRTFB, STAR, MAOB, ABLIM1, EZR,
PDGFC, WIF1, ANXA1, INSIG1, ZFP36L2, TXNIP, DLD, TESMIN, LDLR, THBS4, DCUN1D4, TMC5, NCF4, ERO1A, RPA2, GSDME, SNX7, TNNT1, ACLY, DKK3, ISG20, ALCAM, KCTD5, CYP51A1, TPM4,
DIRAS3, DLK1, AKR1B1, STK38L, OXSR1, TFF3, OARD1, ASNS, ME1, HILPDA, TOX3, MAGI2, ACOT9, RGS4, AIDA, PGM1, IFT38, CPA3, SCGB1A1, NXN, FADS1, PCOLCE2, HOXC10, SLC7A11, PEG3,
SLCO4A1, NEBL, DEPP1, BTK, SCD, TIMM22, PPL, ADI1, ERBB4, CIAO3, USP6NL, CCNA1, TSPAN13, ADGRL2, TRIM36, ADPRM, CRELD2, ALOX15B, DOCK4, ITGBL1, GADD45A, DPYSL3, TST, SHC1, PENK,
WASF1, KRT17, GPM6A, CLC, NPTX2, COPS7A, RCAN1, PTK2, BCR, IL7R, ARID5B, LPL, TENM4, FZD1, DENND5A, CDK14, ITGAE, PTN, PRSS8, TMEM45A, BAMBI, IGF2BP3, DNM3, FBN1, SLC38A1,
PIK3CA, NQO1, TLE4, PLAC8, OPN3, LYN, SPP1, LITAF, QRSL1, NPY, PLAT, SHTN1, ETS2, MYBPC1, S100P, ROBO1, IL18, CANX, GPX1, KRT15, SPTAN1, STIL, PEG10, AKAP12, ANXA3,
LTBP2, GSAP, SYBU, ANP32A, VDAC1, FBN2, PRKAR2B, BIK, FHL1, CYCS, LRRC15, ASPN, DACT1, CAP2, GPRC5A, AKAP9, LRRN3, ACP5, SERPINA3, CCP110, CD52, HPGD, S100A8
